# BRD-K49328571_dasatinib_PC3_24_h_3.33_um

Organism: Homo sapiens
Source: Harmonizome dataset LINCS L1000 CMAP Signatures of Differentially Expressed Genes for Small Molecules
Set type: small molecule perturbation
Association: gene-small molecule associations by differential expression of gene following small molecule perturbation
Measurement: gene expression by L1000 assay

Increased expression (235):
1060P11.3, ABCC3, ADGRF5, AGR2, AKR1C3, ALDH2, ALDH3A2, ANGPT1, APOD, AQP1, AQP3, ATP2B1, BACE2, BAG2, BASP1, BCL6, BCR, BHLHE41, BTBD3, BTG1, C3, C4BPA, C5, CADPS2, CAMK2N1,
CARMIL1, CCDC92, CCNG2, CCPG1, CDKN1C, CDKN2A, CEACAM5, CEACAM6, CEP70, CFI, CHGB, CHN1, CLDN10, COCH, COL3A1, COL4A5, COL9A2, COLGALT2, COQ8A, CPD, CPM, CRISPLD2, CSGALNACT1, CTSH, CXCL14,
CXCL5, CYB561, CYP4B1, DEFB1, DHCR24, DNAJB2, DNAJC12, DUSP4, DUSP6, DYNLT3, EFNA1, ELF3, ENPP2, ENPP4, EPN2, EPS8, ERBB2, ETV1, EXPH5, F5, FADS2, FASN, FCGBP, FEZ2, FOXO4,
FRY, GAB2, GATA2, GLDC, GPATCH8, GPX1, GPX2, GRN, GSTM3, H2AC6, H2BC5, HERC6, HES1, HNMT, HNRNPD, HOOK2, HOXA10, HPGD, HSD17B11, IGFBP2, IGFBP5, IGKV1-5, IGKV4-1, IGL, IMPA2,
INSM1, ISG15, ISL1, KCNJ15, KCNMA1, KIAA0485, KRT18, KRT19, KRT8, KYNU, LAMB1, LAMP3, LCN2, LDLR, LDOC1, LEPR, LGALS3BP, LIMCH1, LPIN1, LYN, LYZ, MAGEA12, MAN2B2, MAOB, MAP3K5,
MAST2, MBNL2, MEIS1, MGP, MLPH, MOXD1, MTSS1, MTUS1, MYH11, MYO6, MYRF, NDRG1, NET1, NQO1, NUPR1, OAS1, OBSL1, OS9, OSR2, PAQR6, PCDH9, PDE4D, PDLIM1, PERP, PGGHG,
PIGB, PIP5K1B, PKP4, PLN, PLPP2, POLG2, PRDX2, PROM1, PRR7, PRRC2C, PSCA, PTCH1, PTGS1, PTN, RAB11FIP2, RAMP1, RARRES1, RBPMS, RET, RGS2, RHOBTB3, RNASE1, RNASET2, S100P, SCD,
SCD5, SCG2, SEL1L3, SELENOP, SERPINA1, SERPINB3, SERPINF1, SFRP1, SFTPA2, SLC16A6, SLC19A2, SLC1A1, SLC4A4, SLC67A1, SLPI, SMPDL3A, SMYD3, SOX9, SPARCL1, SPRY1, SQLE, SSBP2, ST3GAL6, STK26, STXBP2,
SYNM, TARBP1, TBX3, TCN1, TCTN1, TECR, TENT5A, TESC, TFAP2C, TFF1, TIMM9, TLE4, TM4SF1, TNFRSF21, TNFSF10, TNIK, TOX3, TPP1, TPSAB1, TPSB2, TRIB1, TRIM2, TRPS1, TSPAN13, TSPAN8,
TXNIP, VDAC1, VNN1, WFDC1, WSB1, XIST, XK, XYLT1, ZBTB18, ZFP36

Decreased expression (166):
ABCA1 ACKR3 ACTC1 ADA ADIRF AK4 APOBEC3B ARL4C ARMCX2 AXL BEX3 CASP7 CAV1 CAV2 CCL4 CCN3 CCNB1 CCNB2 CCNE1 CCNE2 CD36 CD9 CDA CDC20 CDKN3
CENPU CES1 CKS2 CLU COPS7A CRYAB CSRP2 CTNNAL1 CXCL8 CYP26B1 DES DHRS2 DLGAP5 DOK5 DPT DSE DSG2 DUSP2 DUSP7 EFEMP1 EGFR EGR2 EIF5A EMP1 EMX2
EPB41L2 EREG ETS1 EZH2 FABP4 FABP5 FERMT2 FHL1 FOSL1 FXYD5 FZD2 GAL GCH1 GGH GINS2 GLIPR1 GPR88 GPRC5A HBB HBD HBEGF HDGFL3 HLA-DPA1 HMOX1 HSPD1
HSPH1 IFI16 IFRD2 IGFBP3 IGHM IL1B IL1R1 IL1R2 INHBB INPP4B JMJD6 KLF10 KLF2 KLF6 KRT14 KRT6A MAFB MAL MAPKAPK3 MBP MCAM MCL1 ME2 MELK MFAP5
MLLT11 MMP10 MMP3 MRPL57 MT1E MT1M MT1X MXRA7 MYBL1 NEDD4L NETO2 NFATC3 NREP NRIP1 NUDT11 NUSAP1 PBK PCLAF PEA15 PENK PFKFB3 PMM2 POLE2 POSTN PRKAR2B
PRKCB PSPH PSTPIP2 PTHLH PTX3 RGS4 S100A2 S100A4 SAP18 SDC2 SERPINE1 SERPINE2 SMAD3 SNAI2 SOCS2 SPON1 SPRR1A SPRR1B SPRR2B SRD5A1 SRI SRSF6 STMN1 TCF7L2 TCFL5
TENT4A TIGAR TMSB15A TNC TNFAIP6 TRBC1 TRD TUBB6 UGDH VAV3 VGLL4 WDR7 WIF1 WNT5A ZFP36L1 ZMYM2
